# CRCGN010_HEPG2_24H:M02

Organism: Homo sapiens
Source: Harmonizome dataset Carcinogenome Chemical Perturbation Carcinogenicity Signatures
Set type: small molecule perturbation
Association: gene-small molecule perturbation associations by differential expression of gene following small molecule perturbation
Measurement: gene expression by L1000 assay

tris(2-chloroethyl) phosphate 20.1 um perturbation at 24 h in HEPG2 (Carcinogenome)

Increased expression (28):
- PPARG (peroxisome proliferator activated receptor gamma)
- MAP7 (microtubule associated protein 7)
- P4HTM (prolyl 4-hydroxylase, transmembrane)
- VGLL4 (vestigial like family member 4)
- LAGE3 (L antigen family member 3)
- PHKG2 (phosphorylase kinase catalytic subunit gamma 2)
- CXCR4 (C-X-C motif chemokine receptor 4)
- FAM20B (FAM20B glycosaminoglycan xylosylkinase)
- STIMATE (STIM activating enhancer)
- SLC27A3 (solute carrier family 27 member 3)
- KIF5C (kinesin family member 5C)
- CARMIL1 (capping protein regulator and myosin 1 linker 1)
- NOSIP (nitric oxide synthase interacting protein)
- PTK2 (protein tyrosine kinase 2)
- CHN1 (chimerin 1)
- NPDC1 (neural proliferation, differentiation and control 1)
- LOC122526780 (uncharacterized LOC122526780)
- POLE2 (DNA polymerase epsilon 2, accessory subunit)
- NOL3 (nucleolar protein 3)
- PACSIN3 (protein kinase C and casein kinase substrate in neurons 3)
- CCL2 (C-C motif chemokine ligand 2)
- MAST2 (microtubule associated serine/threonine kinase 2)
- SLC4A3 (solute carrier family 4 member 3)
- CBR3 (carbonyl reductase 3)
- TXNL4B (thioredoxin like 4B)
- GRWD1 (glutamate rich WD repeat containing 1)
- CAMTA2 (calmodulin binding transcription activator 2)
- EPHA3 (EPH receptor A3)

Decreased expression (26):
CNDP2, ADI1, CDC20, HSD17B11, KDM3A, ARID5B, CASP7, TLR4, ITFG1, YME1L1, VAT1, GNAS, GLOD4, THAP11, ST6GALNAC2, ITGAE, CCDC86, NRIP1, FAIM, PRPF4, WASHC4, CRELD2, ICAM3, TARBP1, EIF5,
CD58
